# CPC013 MCF7 6H-BRD-K61175124-10.0

Organism: Homo sapiens
Source: Enrichr library LINCS L1000 Chem Pert
Set type: genes differentially expressed after treatment with a drug or compound
Resource: https://clue.io/

Up-regulated or higher (43):
GZMA, CACYBP, SSBP2, ASMTL, CD80, BTBD2, IL22RA1, BTF3P11, NAXD, ARHGAP28, BMP15, ADRA2A, DR1, APMAP, DSG2, IL16, ADH5, ASMT, GRID2, ASRGL1, CACNG5, DBH, AP3S2, APEH, GNL3L,
FOXF1, CBFA2T2, SMNDC1, CALCRL, AGL, EDA, ADRA2B, CR2, CA12, NOTCH1, ARID1A, FBXL12, ALMS1, ANXA11, C2CD5, ERLIN1, TRIM13, GLP2R

Down-regulated or lower (11):
ATP2A3 COMMD8 CYP1A1 DIP2A IMPG1 LRTM1 NTRK2 PKLR PLEKHH3 SYNRG TMEM267
